K562 FLLL32 100NM 24H
Homo sapiens, Enrichr library Sciplex Drug Perturbation Signatures 2025

Set type: genes differentially expressed after treatment with a drug or compound
Resource: https://jaspar.elixir.no/

Up-regulated or higher (499):
FLNB LRCH1 PTPRK PRDM2 EGFL7 CAMKMT TENT2 MOB1B IL10RB GPHRA RPRD2 FLVCR1 RPL6 ZGRF1 SERINC5 MFSD12 EXOC6B EIF2B3 MMP12 NFATC2IP FGGY INPP4B RFC2 SLC35F5 DIPK1A
MTDH ZNF107 STAG2 SUPT6H LARGE1 DCUN1D4 PHC3 URB1 ZCCHC7 BLVRB RAI14 PIBF1 GATA2 MINDY2 METTL15 BCL6 GTF2I MED15 AREG ENSA COMMD10 MBNL2 MAP4K3 TIAM2 CCNY
HMGA1 TCF12 PNO1 ADH5 HAUS2 UBAP2 GOLGA2 WSB1 HNRNPM ATP11A KRT18 SBNO1 SATB2 ST3GAL2 SNRPD3 TXNRD1 CTSL NIPBL PIK3R1 SUPT3H FUCA2 GPATCH2L NKTR REST CDC27
CNTN5 RBM3 ST8SIA6 TXLNG PFKFB3 SREBF2 SLC25A37 EXOC6 EIF3I POU2F1 PTER ANKRD27 ZNF431 TASP1 ANAPC16 RPL37 NCAPG SPRED2 AKR1A1 WWOX USP32 GOLPH3L CD81 UBTF ANXA2
HBG1 USP8 SLCO2B1 SULF2 PUS7 ADNP BPTF ADCY8 TMED10 MYO16 MAPK8 PGK1 ELOVL7 FCHSD2 RPL10A GPC6 TRIM44 GNGT1 UGGT2 TAGLN2 DMD SGMS1 NOSTRIN HIF1A XKR4
ANKRD17 SLC23A1 KCMF1 ASH1L PDCD6IP DYNLL1 ATG12 SPIDR PRIM2 UVRAG CNOT4 MFAP1 ARHGAP15 WDR59 SH3BP5 EIF4G3 GARRE1 TMEM117 TBK1 TAMM41 RBM28 DENND1B RAP1A TRIM33 NCAPG2
PPP2R3C EDEM3 BMPR2 CUX1 ZRANB3 STAT3 CTTN MALRD1 ZNF655 PPP2R5A PFKFB4 ZSWIM6 CENPK DCAF6 FDPS PITPNC1 SPCS2 COP1 MDN1 CARS2 GOLGA4 ECE1 SLC24A3 UBR2 BTAF1
EFL1 SQSTM1 KANSL2 GATA3 APPBP2 DARS1 CPSF1 WWP1 XPO6 RINT1 PRKAR1B TNRC6C ACER3 RAB8B CDK5RAP2 VAV1 SPOPL DMXL1 RNF121 SLC17A5 ZNF106 RESF1 HBG2 QKI TLK1
TTC7A PIGU PDE8A PDZD8 PNKD ZZZ3 TBC1D5 ATXN1 ZMYND8 CFAP20DC BTRC DHDDS SRFBP1 PDE7A GFOD2 RBM15 TRAPPC3 GUSB RAB10 ZNF398 NAA15 SDK1 HIVEP3 HSPA5 ASXL1
IGF1R MIA3 LIMK2 USP3 ECT2 POLR1A SMAD3 NPLOC4 GFRA1 TMEM120B DYNC1LI2 OGA PCGF6 EXPH5 PLXDC2 KPNA6 SLC7A2 RPL23 KANK2 TAF1 INSIG1 TRIM56 LCORL TM9SF3 TBL1XR1
ZNF83 ARTN STK40 FHIT TBL1X ATP5MC2 COX5B TRIM37 LOC112694756 RPS19 RUNX1 EXOC4 TUBD1 DSCAM TENT4B COX6C IVNS1ABP PXDN RALA RNASE12 NCOR1 KCTD9 SLC30A7 RBL1 LRCH3
VPS41 XBP1 QRICH1 BEND7 MACROH2A1 SRMS PTPRS CEP95 SRPK1 FOXP1 PMEPA1 GSPT1 IMMT ZC3H7A GREB1 SLC25A17 ICE2 HDGFL3 LIMS1 VPS54 TUBA1B UTP20 ATG7 ATP2C1 NASP
CTPS2 TTC28 SLC6A6 ANKRD11 DYNC2I1 GAPDH ANKMY2 IGBP1 DIAPH1 EPB41 RPL37A RUFY2 SMARCC1 SUFU UHMK1 BABAM2 PLSCR1 ESYT2 TUT4 PHF20 H4C8 RSL1D1 ERO1A RNASEH1 DLG1
WAPL AMFR SMURF2 ABCC4 ESR1 MAST4 ZNF714 DDX56 FBXO34 CLIP1 RPS27A ELL2 PIKFYVE NUP214 CERCAM SEMA3C KCNMA1 RSF1 TBC1D9 BST2 DTL AGAP3 CIAO1 LUZP1 SDHB
WARS2 SRPK2 AP3D1 LRRC41 SSBP2 CMC4 GRHL2 TRANK1 SAMD8 FAM13A NRXN3 TNPO3 NUBPL MAML1 XPO5 DHX32 NUP93 BRD7 MARCHF8 RBM6 NBAS ENOSF1 ATP1A4 CKAP2 CNKSR3
UGCG CBX1 PDPR FARS2 BUB1B KRT19 SYNJ2 RORA TFRC STON2 PACS1 DIS3L2 PGAP2 NOC2L DOT1L KDM4B LARP1 NPEPPS DSPP RFX7 PICALM SUSD1 GMPS UBE2L3 EEA1
CEP192 DNAJC1 RPL12 CDK6 GPAT3 AOPEP BNIP3L RANBP17 ZC3H7B PRR14L NEBL UQCRH CAPZA2 PPP1R12B ZCCHC17 EHBP1 GABPB2 R3HDM1 THRB MAP3K20 RELN CHCHD3 TNPO1 SEPTIN6 PI4KA
XPR1 NAA25 DIDO1 ARID3A SNRPA1 SLC6A8 IKZF1 NRCAM KLHDC4 BRIP1 BCAS3 ESRRB NUCB2 GATAD1 CYB5B CASP8AP2 MCM10 SPPL2B STAU1 RAVER1 IL1RAPL1 TPM3 RPS14 PRKCA PRRC2B
FAM193B RPL7L1 NUDC AKIRIN1 ASH2L BICD1 PIK3CA ANKIB1 POM121 RICTOR PUM1 SYNE2 GBE1 POFUT3 RHD OSBPL3 KRT8 NOSIP ASAP1 XPC SLTM SRSF4 CCSER1 UTRN CEP350
MYO1D MINK1 TSG101 TANC2 ELP4 CLPTM1 EVI5 DOP1A PCSK6 MRPL3 SHLD1 NFYC STX18 EPM2AIP1 POGZ NFATC3 MAU2 UBE2H CLASP1 PLOD3 WDR89 XPO1 ELF2 GPATCH8

Down-regulated or lower (499):
HELZ, RPLP0, TPR, RBMX, TPST2, YTHDF3, TCF25, SLC38A1, ADGRV1, COX4I1, EIF5B, NOL10, JMJD1C, LNPEP, CR1L, TMEM184B, ALG13, RABGAP1, SMC1A, USP37, MFN2, STK26, CORO1C, AIG1, FBXO28,
AMBRA1, SETD3, RFWD3, RANBP9, ATG10, PPM1E, SCN9A, ABHD18, SLC16A1, SELENOF, VCL, KATNIP, MCF2L2, ANO10, STXBP5, NDC1, SMURF1, FOXK1, ACBD6, GAB2, PDPK1, RBBP6, CSPP1, EYA3, KIAA0232,
PAICS, PRELID2, FNIP2, DCAF5, KCTD11, NEDD4, AAK1, S100PBP, CABIN1, EIF1, TMEM164, NOL9, QPCTL, ANKRD28, CEP170, ADAT2, IPO11, LARP4, MON2, KIF20B, FNBP1, GNB1, MTHFR, FNDC3B, TRAP1,
LRRFIP1, RB1CC1, CLSPN, ZDHHC14, GPC5, TAOK3, EIF2AK1, EDARADD, TASOR2, CEP97, TRPC4AP, HLCS, MYB, BIRC6, CSMD1, TYW1, NUB1, RPS6KC1, PLIN3, TMEM63A, TAF15, FGF13, NLRP1, SAMSN1, UGGT1,
REV3L, AKAP9, SCAND3, OSBPL8, ARID1B, ADSS2, BCOR, SLC22A23, ADAM17, PARP1, HSP90AA1, EIF3B, SLC20A1, USP34, CANX, CHD4, CCP110, PHTF1, ASPM, ADAMTS3, POLR3G, CHD8, MPZL1, CAPZA1, STAU2,
HDGF, GSK3B, NDUFS1, USP25, MDC1, SLC25A16, MTREX, MED13L, NCOA7, SLC5A3, HUWE1, ATP5F1B, VPS72, NUP205, COG5, BRAF, GRK3, NR6A1, YIPF2, SRBD1, DMAC2L, SBF2, PARPBP, RPLP1, DMWD,
VDAC2, CBX3, EIF4G2, ATP1B3, GAB3, THRAP3, AARS1, ITGB1, ZNF280D, YARS1, SETX, PITPNB, TUBB4B, DDX17, CCDC6, SCAF8, ECI1, SSH2, KHSRP, TTF2, TRAPPC12, H2BC15, NCOA2, SGO2, HNRNPC,
LRRC8B, SLC35D4, ELOVL6, IFT81, CMPK1, GGA2, MCPH1, UBA6, COA1, RARS2, WTAP, FBXO46, BRI3BP, MED12, MAP4, CAP1, PTMS, TMEM41B, NOP53, BAZ1B, POLR3A, STIL, MRPS18B, PTPN12, RAD51C,
BLTP1, BRWD1, FDFT1, CCAR1, PAN3, LARP1B, MYO3B, ABHD2, KMT2C, CREBBP, MAP1B, PANK3, FASTKD1, NMU, SET, LPIN2, UBE2D3, SND1, RAI1, MEF2C, BLTP3A, AP3B1, POLK, CPSF3, USP6NL,
DCAF12, UBE2J2, MPHOSPH9, CFH, PPP1R12A, DHCR7, SNX14, POLE, FANCD2, ARID4A, CBFA2T2, MYH9, RNF138, SKI, KDM5B, AFF1, WASF2, SMC4, EIF5AL1, FKBP5, TTC7B, CTBP2, PGPEP1, ZXDC, DHCR24,
CALN1, FBXO11, SOCS2, NMT1, KMT2A, RAD51B, NVL, EMSY, KDM2A, UBR5, CHD1L, KNL1, STARD3, CRADD, PRKCSH, FANCA, TMEM87A, ZFAND3, TMEM209, DNM1L, ZNF3, FCHO2, POLR1B, CANT1, TWSG1,
SARS2, TRIM27, EHMT1, DCP2, AHDC1, ARID4B, AP2B1, NEMF, WDR33, CENPC, CEP57L1, RPS23, GATAD2A, EZH2, SESN2, CELF1, CKAP5, RC3H1, TNRC6B, UBP1, YDJC, NADK, TRPS1, STRN3, PGRMC2,
HPCAL1, CLASP2, MASTL, ZNF280B, TNNT1, FTO, GALNT5, TLN1, TTC3, CLIC1, USP15, CAPZB, PTH2R, KPNB1, CAMK2G, ARB2A, CNOT10, DNPEP, KHDRBS1, MYDGF, HS2ST1, TICRR, GIPC1, RTN4, SEPTIN11,
GALNT2, ENOX2, MYO18A, RPL27, SACK1A, CCDC88A, MCAM, PKM, TOP2A, ANK3, KIF13A, SOS1, ANGPT1, LYRM4, PTPRC, LRP6, CDC42BPA, UBE3C, SRRM2, NCOA6, RSL24D1, ANP32B, ELP2, TPT1, U2SURP,
HERC1, MYO19, MACF1, BAZ2B, ADGRB3, DHX8, SACM1L, WRN, MAN1A1, DLK1, MUSK, P2RX1, KANSL1, MAN2A1, PCSK7, PCDH9, GOLIM4, PSME4, CBFA2T3, CDK12, MRPS5, ADAMTS6, RPL29, ZKSCAN1, KIAA0319L,
NBEAL1, MAGT1, KHDC1, MAML2, GRAP2, CCT5, HMBOX1, YWHAQ, TAC4, RHOT1, SMIM44, PRRC2C, RAB2A, ITPRIP, OGDH, ACVR2B, PHF21A, ASPH, N4BP2L2, UBR4, CRLF3, FAM168B, GPHN, RNPS1, ITGA5,
ORC3, CHD9, ANKRD52, NCALD, BAIAP2L1, EPC2, HNRNPLL, ABCA7, SCAF4, ATF7IP, PSMF1, TXNIP, PSMD14, ZFR, UBE2K, DNM1, RPS17, ABL2, YWHAE, SSBP3, PHACTR4, GFPT1, VIM, NR1H2, FAF1,
SSR4, PPIP5K2, EPRS1, DAPK1, SYDE2, MRTFA, INTS4, TOP3A, DDX6, CHST11, STK4, RPRD1A, IGF2BP3, CARS1, CHML, DST, STXBP4, IQGAP1, NGLY1, MEIS2, FAM168A, CUL3, WDFY2, PTPRA, ANXA1,
MORF4L2, PARN, AHI1, EIF2S2, P4HB, KDM5A, ZNF148, HEPH, QSOX1, IGF2BP1, TMEM131L, ATXN2, HNRNPU, NIPAL3, CERT1, ZNHIT6, PDIA3, DYRK1A, PDIA6, PARD3B, ENO1, ATF7IP2, KIAA1958, PLCL1, IQGAP2,
TGFB1, SIK3, ADD3, POLA1, FBXW7, MTCL2, FYTTD1, KIF2A, DDHD1, AEBP2, NIBAN1, PHTF2, SMYD3, LCOR, STT3B, AGPS, FAM20B, GLO1, ANKRD13C, RNF213, RACK1, CDC7, HSPD1, GATD1
